Gene set: Chlorambucil-0.6 mg/kg in Corn Oil-Rat-Spleen-0.25d
Species: Rattus norvegicus
Database: Enrichr library DrugMatrix
Set type: genes differentially expressed in rat or human cells and tissues after a compound
Resource: https://ntp.niehs.nih.gov/drugmatrix/

Up-regulated or higher (314):
Slpi, Ptprj, Fmnl1, Stat2, Comt, Hip1r, Flna, Btf3, Psmb3, Pts, Arhgef18, Stk38, Ly86, Pttg1ip, RT1-Da, Camk2g, Prkag1, Gstp1, Copz1, Ppp1cc, Rpsa, Cabin1, Akap8, Tcof1, Rpl39,
RT1-DMa, Clic2, Psme1, Lsp1, Rpl10, Akr1a1, Nisch, Sdhb, Myh9, Myadm, Eln, Pilrb2l2, C17h6orf62-ps1, Phldb1, Septin1, Npc2, Ptcd3, Ppp1r18, Lrp1, Son, Pmp22, LOC685020, Skap2, Syk, C1qc,
Aif1, Cfl1, Ccl6, Rps11, Vdac2, Cdc42, Cxcl12, Eef2, Csrp1, Rbm39, Sypl1, Arhgap27, Cd38, Plcg2, Arpc1b, Git2, Tpt1, Rpl12, Srsf5, Cln6, Sp140, Nob1, Oxa1l, Arhgap4, Il2rg,
Coro7, Rack1, Rps7-ps20, Pik3cd, Tpm4, Clu, Cavin3, Mgp, Abhd8, Arhgdib, Ltbp4, Sdcbp, Pabir1, Cox7a2l, Ctss, Hck, Gdi2, Tagln, Acta2, Zeb1, Prdx1, Copa, Degs1, Rab24, Prkd3,
Tln1, Ptp4a3, Mbtps1, Selenop, Rasa3, Hnrnpa1, Lcp1, Coa5, Trim5, Cyp1b1, Stk10, Ptpn18, Igfbp3, Smap2, Eef1g, Cd53, Hspa8, Adamtsl2, Rere, Gpx3, Lat, Cyp1a1, Map2k5, Gpnmb, Ptpn7,
Rgs19, Rraga, Chkb, Csde1, Tnip1, Mast3, Pgam1, Rps17, Serp1, Plac8, Pkib, Grn, Helz2, Txnip, Myo9b, Myo1g, Plec, Eva1b, Ctcf, Clic5, Hdac7, LOC120101643, Tyrobp, Acyp1, Cnpy3,
Mycbp2, Vcam1, Fcna, Lyz2, Tpm2, Srrm2, LOC100125365, Strn4, Pgghg, Ewsr1, Macroh2a1, Ywhag, Snn, Usp3, Cnp, Zfp384, Cd63, Arl5c, Lrg1, Cd74, Map4k2, LOC100910973, Ttyh3, Ctbp1, Arhgap45,
Slc7a12, Cd37, Ripk3, Lck, Tcf7, Ss18, Pitpnm1, Zcchc7, Ets1, Wipf1, Atp6v1c1, Inpp5d, Hand1, Gga3, Nop53, C1qa, Eef1b2, Sparc, Rps15, Limd2, Trim28, Npm1, Ubr4, Acp5, Apoe,
Ldha, Larp4b, Cotl1, Mfge8, Timm13, Cblb, Pycard, Chd3, Sert1, Rpl32, Capg, Selenow, C1qb, Cd40, Sptbn1, Id3, Septin4, Fbln5, Rassf5, Serping1, Srsf11, Pan3, RT1-DMb, Irf1, Lgals1,
Dock8, Gnb1, Cxcl10, Rbbp7, Fcmr, Mpnd, Glul, Cggbp1, Pkn1, Cnn2, Ppp3ca, Ywhah, Cox5a, Calm2, Tp53, Clk4, Pnrc1, Cdk11bl1, Unc93b1, Sh2b2, Smad5, Rpl21, Gpsm3, Entrep3, Tagln2,
Cc2d1b, Psme2, Septin9, Rpl10a, Dnpep, Rpl6, Alas2, Gmfg, Il16, Unc45a, Atp5mc2, Plcg1, Cyb561a3, Dennd4b, Jak3, S100b, Rps10, Jtb, S100a4, Nherf1, Gsta2, Psmb9, Ptprc, Rps3a, Mrpl17,
Rhog, Smim14, Htra1, Pias1, Dnase1l3, Zfp36l1, Naaa, Rab4b, Atp5mc3, Lamp1, Itm2c, Kcna2, Itgb2, Hmox1, Prex1, Snw1, Tubb5, Uhrf2, Tns1, Ifngr1, LOC641523, Rps5, Prkd2, Ybx1, Rpl29,
Vim, Erp29, Etnk1, Znrf1, Stx4, Hmgn3, Psmb10, Kmt2b, Eif3g, Adgre5, Rps6, Fnbp4, Kmt5c, Arap1

Down-regulated or lower (286):
Swi5, Nipsnap3a, RGD1564906, Pld2, Fam174a, Abcb6, Als2cl, Serpini2, Exoc3l4, Arf5, Dhrs11, Spcs3, Mier1, Sars1, Fbxo7, Ifrd2, Fech, Isca1, Papss1, Gclm, Txn1, Pdcd6ip, Fen1, Sod1, Tbca,
HIST1H4B, Pkd2, Nedd4l, Kgd4, Amfr, Eef1e1, LOC120102456, Cyb5a, Atosb, Skic8, Tceal8, Lrba, Fn3k, Smco4, Urod, Pacc1, Vps51, Pola2, Hrg, Mat2b, Rnf139, Mknk1, Wbp2, Med25, Galnt2,
Snrnp27, Gypc, Hmga2, Vamp4, Stradb, Zfand6, Mrps5, Rsad2, Cdca8, Arhgap11a, Zfyve21, Aurkb, Churc1, Hrk, Rbm3, Ddx24, Gch1, Rps19, Prdx2, Memo1, Vdac3, Tmem14c, Abi1, Isca2, C9h2orf69,
Bola3, Top1, Ppp4r3a, Dhrs1, Rai14, Urah, Emb, Kti12, Ankrd13c, Efnb3, Mrpl53, Srd5a3, Stmp1, Ppa1, Ube2v2, Lage3, Tfrc, Eif3h, Nxt1, Mrps12, Snx3, Ube2b, Incenp, Mylk2, Adora3,
Fam117a, Bcas2, Mkrn1, S100a9, Ikzf5, Tacc3, Popdc2, Stmn1, Immt, Dusp2, Dut, Mybl2, Jun, Inhbe, Clk3, Dnajc9, Bpgm, Tcp11l2, Ndufb11, Leng9, Vamp2, Trappc1, Tprg1l, Dot1l, Asxl1,
Pcna, Guk1, Mcm5, Gpha2, Vipr1, Espl1, Rgr, Kif15, Slc4a1, Eif2s2, Gpcpd1, Emc6, Dbndd2, Kel, Dlgap5, Ccni, Sertad2, Hemgn, Racgap1, Tcf19, Prf1, Tyms, Ptpa, Bnip3l, Ctla2a,
Hbs1l, Pip5k1b, Pcbp1, Septin5, Mbd3, Optn, Nfe2, Psenen, Akap4, Xpo7, Prph, Lyl1, Pfdn5, Carhsp1, Nptxr, Furin, Hmgb2, Mki67, Ran, Ciao2b, Spc24, Pklr, Mthfd2, Tspan8, Cks2,
Gldc, Coq3, Alpk3, Cisd1, Hspe1, Rps8, Alad, Ypel4, Asns, Usp2, Srgn, Mrps7, Cdr2, Slc25a21, Mob2, Kifc1, Ube2f, Cdk1, Psmd11, Adra1b, Pck2, Haus4, Timm21, Mpst, Gins1,
Baat, Uba2, Jchain, Rrm1, Ube2r2, Pgap6, Cndp1, Faap24, Pecr, Glod5, H2ax, Polr2c, Rfc3, Creg1, Sdhd, Tgfbr1, Orc6, Mmp14, Banf1, Foxa3, Atp5mf, Polr2i, Setd1a, Ggh, Ppm1a,
Ssx2ip, Dusp7, Tubb4b, Ehd1, Ndufv2, Mtus1, Nudt4, Gata1, Capn15, Rec114, Tmed7, Scn4a, Ceacam9, Minpp1, Ccna2, Cbx5, Ckap5, Abcb10, Ptpn11, Rpl23, Ncapd2, Cpeb4, Lig1, Ankmy2, Tln2,
Prdx4, Tnf, Fam89b, Cdkn2c, Cenpe, Slc16a1, Ddx6, Dapk1, Slc7a7, Tmcc2, Gadd45a, Coro1b, Cdc45, Gsr, Kcnn4, Ppp1r9b, Ssr2, Smox, Dohh, Mrpl27, Hmbs, Ltap1, Asic3, Fcgrt, Hmgn1,
Ca2, Fam111a, Cdh1, Tmem176a, Dpf1, Ybx3, Tacr1, Nlgn2, Khk, Ucp2, Fth1
